Silenced gene: ZNF714
Species: Homo sapiens
Database: CM4AI KOLF21J CRISPRi Gene Perturbation Atlas, Harmonizome

Up-regulated genes (242):
ABCA4, ABL1, ADIPOQ, ADRA1B, ADTRP, AFF1, ALG10B, ANGPT4, ANGPTL5, ANO3, ANXA13, ANXA8, APOH, ASB4, ASIC4, ATP6AP1, AVPR1B, AZGP1, BATF, BTBD16, C1QTNF9, C9orf152, C9orf50, C9orf57, CALML6,
CAMK2G, CCL17, CD34, CDCP1, CDH10, CDHR5, CDK15, CFAP53, CFAP96, CHRM4, CIROZ, CLEC18B, CLRN1, CLTB, CNIH3, CNTN4, COX7B2, CPO, CRELD1, CT55, DHPS, DMP1, DNAJC22, DOK4, DTX3,
DUSP2, ECM1, EFCAB3, EFCAB6, EHD3, ELOVL3, EMC9, EOLA1, ERBB2, ERVW-1, EXOC7, EZHIP, FAM135B, FAM229A, FAP, FBXL8, FGR, FHAD1, FPR1, FTH1, FUT6, G3BP1, GBA3, GBP3, GH2,
GLOD5, GNG8, GOLGA6C, GOLGA8K, GPR55, GPR85, GRAMD2B, GRXCR2, H4C14, HBA2, HBZ, HEATR9, HES7, HHIPL2, HIF1AN, HS6ST2, HSD17B13, HSD17B7, HTR2A, HTR6, IFNE, IL17RC, IL6, ILDR2, INHBB,
IRF6, ISM1, ITM2C, IYD, KIF4B, KIR3DL2, KLHL1, KRT12, KRT15, LAMP5, LBHD1, LDHC, LEKR1, LGALS7B, LY6G6D, MAFK, MAGED4, MAP3K19, MCL1, MEIG1, MEP1B, MLN, MORC1, MPL, MPP4,
MYO1G, NAPSA, NDRG1, NIPAL4, NKX2-4, NLRP13, NMUR2, NOMO1, NR5A1, NSMF, NXPE2, NYX, OR10G3, OR2B6, OR2L5, OR4D2, OR52N2, OTOG, OTUD5, OXT, PARP3, PASD1, PAX1, PCDH8, PCDHB13,
PCDHGA2, PCDHGA9, PCDHGC3, PCDHGC4, PCP2, PDE6C, PEAR1, PGLYRP1, PHTF1, PITX2, PKD2L1, PLAC9, PLEKHO2, PLPP4, PLPP7, PLPPR5, PNOC, POTEI, PPBP, PPP1R27, PRR15L, PRRT1B, PRTN3, PTGS2, RAPGEF5,
RAX2, RBP4, RGCC, RGS9BP, RPE65, RRM2, RSAD2, SACK1G, SAMHD1, SEPTIN12, SERPINB2, SFTPB, SHBG, SIGLEC1, SIGLEC11, SLC16A6, SLC26A4, SLC26A9, SLC35A5, SLC38A8, SLC8A1, SLFN14, SLX1A, SMIM24, SMPD3,
SOD3, SPDEF, SPI1, SPIN2A, SPRN, SRMS, STPG2, SYCP2, SYNE4, TACR2, TAF10, TAF11, TAF1L, TAS2R10, TBC1D3I, TEN1, TGFBR3, THPO, TLR4, TMCC1, TMEM176A, TMEM38A, TMEM52B, TMEM88, TMPRSS11D,
TPH1, TPX2, TRIM7, TRIM74, TRPC5OS, TWIST1, UPK3A, UTP25, VPS9D1, VSX1, WNT2, ZFAND2B, ZNF467, ZNF480, ZNF614, ZNF705D, ZPLD1
